Set: Oxcarbazepine-1600 mg/kg in CMC-Rat-Heart-3d
Species: Rattus norvegicus
Database: Enrichr library DrugMatrix
Set type: genes differentially expressed in rat or human cells and tissues after a compound
Resource: https://ntp.niehs.nih.gov/drugmatrix/

Up-regulated or higher (312):
Ciapin1, Nqo1, Sult1a1, Asic3, Pbld1, Lamp1, Hadhb, Tpt1, Hnrnpa1, Nedd4, Sds, Folr1, Echs1, Gbe1, Usp2, Rps3a, Etfb, RT1-Da, Cebpd, Ppp2ca, Hspb7, Ndufa10l1, Ptpn11, Arrdc2, Clcn1,
Id1, Fam162a, Ndufa5, Timm8a1, Mybpc3, Creg1, Atp5f1a, Penk, Slc25a30, Mtdh, Cyp2c6, Rab11b, Ttn, Gc, Rnf10, Zfx, Btg2, Psmd6, Txlnb, Tcp11l2, Fh, Tsc22d4, Rbpms2, Trim72, Slc16a1,
Qki, Parm1, Dhdds, Dst, Isg20l1, Eif3g, Psmd4, Gpc1, Acaa2, Inhbe, Churc1, Enc1, Ugp2, Npm1, Bmpr2, Timm23, Tceal9, Cpt1b, Sod1, Hspb8, Sf3b2, Adora3, Cox5a, Acox1, Tmem252,
Abra, Atp5mc3, Baat, Hspb6, Prdx2, Lrg1, Oxr1, Ramp2, Txn1, Wbp2, Lsm12, Timp4, Tst, Card19, Gda, Cisd1, Vps51, Prdx1, Adprs, Gabarap, Igfbp6, Atp5mc1, Cdc42, Ccnt2, Apoo,
Eif4ebp1, Ube2b, Kansl2, Camk2g, Aoc3, Retreg1, Abcc1, Prps1, Ndufa3, Tnfrsf12a, Pccb, Mfge8, Slc7a9, Pdlim1, Gpihbp1, Klf9, Ldhb, Cavin3, Ptp4a3, Fam111a, Stat3, Dgat2, Slc4a1ap, Kti12, Ubqln4,
Snx3, Dab2ip, Ppp3ca, Ifrd1, Maf1, Atp5po, Gmpr, Cox8b, Med1, Cops9, Phb2, Kmt5c, Tmed10, Eef1g, Cox17, Rai14, Nol3, Ndufb11, Cd63, Galnt2, Resf1, Mrpl18, Itm2c, Cd36, Vamp5,
Atp5pb, Psmd11, Cd320, Eef1b2, Vamp2, Slc6a18, Dapk1, Xirp1, Acsl1, Slc25a3, Akr7a3, Scn4a, Tmem65, Mgat3, Clp1, Slc25a20, Armc10, ARD1, Rraga, Pdk4, Igfbp3, Polr2c, Fech, Tob2, Ndufs2,
Mxd4, Fitm2, C17h6orf62-ps1, Ndufs7, Gldc, RGD1564906, Map2k5, Popdc2, Ldaf1, Fhl1, Sertad1, Bag3, Retsat, Aldh6a1, Apoc1, Mag, Tmed2, Cdv3l1, Aifm1, Dusp2, Sesn1, Rapgef5, Banf1, Etf1, Tmem147,
Egln1, Mrps18b, Bach1, Ppp1ca, Ddc, Cpd, Pabir1, Slc25a4, Txnip, Schip1, Lman1, Ndufaf8, Ehd4, Lamtor2, Mcee, Bzw1, Rock2, Adipor2, Ube2r2, Nnt, Fth1, Hmgn1, Sgcb, Nlgn2, Suclg1,
Gsta2, Csde1, Pnpla2, Ddx6, Tprg1l, Ppp2r1b, Cyp3a23-3a1, Aqp7, Gadd45a, Ubl4a, Lmcd1, Mcrip2, Mtus1, Tacr1, Cpne3, Ptgr1, Rps10, Glod5, Anxa5, Pecr, Adprhl1, Psmd2, Scn7a, Ephx1, Lmod2,
Hmga2, C1qbp, Tns1, Fmc1, Cryab, Fyttd1, Csrp3, Stmp1, Eif2s2, Ivns1abp, Podxl, Gatad2b, Dnajb9, Kcnk3, Adamts1, Ccl5, Iqsec2, Iftap, Ak3, Pacsin3, Gstt3, Phlda1, Perp, Atp5mc2, Idh3g,
Atp6v1c1, Psma6, Vdac2, Thada, Ccng1, Obscn, Pgap6, Use1, Nsmce1, Hddc3, Atf3, Bri3, Ltap1, Trnt1, Hspa5, Timm17a, Hrg, Tnfsf12, Napa, Ctsd, Pln, Clu, RGD1561181, Timm21, Alb,
Mrpl15, Gstm1, Cyp4b1, Herpud1, Ybx1, Cdc42ep4, Cyp2e1, Sdhd, Cavin1, Glul, Dusp7, Bhlhe41

Down-regulated or lower (288):
Acadl, Acadm, Acads, Acadvl, Acot13, Acta1, Adam15, Akr1a1, Akr1b1, Alas1, Alas2, Alkbh3, Alpk3, Ankrd10, Ankrd13c, Ap1s2, Araf, Arap1, Arhgap21, Arl6ip5, Atp1b1, Babam2, Bckdhb, Bckdk, Bmal1,
Bola3, Brox, Btbd1, Bzw2, Calm2, Camk1, Casq1, Casq2, Cav1, Cavin2, Ccdc141, Ccdc80, Ccl6, Ccni, Cd74, Cdc5l, Cdipt, Cfap20, Cggbp1, Chchd3, Chmp5, Chordc1, Clk4, Cog2, Col2a1,
Col4a5, Col5a3, Col6a3, Cops2, Coq3, Cox18, Cox6a2, Cox7a2l, Cox7b, Crybb1, Cs, Ctbp1, Ctnnal1, Cxcl12, Cxxc5, Dcn, Dctn5, Ddi2, Depp1, Dffa, Dhrs1, Dhrs11, Dlat, Dlc1, Dnaaf9,
Dnajc15, Dnpep, Doc2g, Dsp, Dstn, Dusp3, Dyrk2, Echdc2, Egln3, Ehd2, Eif4e, Eln, Emc10, Ezr, Fabp4, Fblim1, Fbln5, Fhl2, Flna, Fyco1, G0s2, G3bp2, Gclm, Gja1, Grn,
Gstp1, Hadh, Hcfc1r1, Hhatl, Hmgn3, Hopx, Hsf1, Hspa8, Htra1, Htra3, Ibsp, Igfbp5, Inha, Inpp5a, Ints14, Irf7, Jup, Kank1, Kgd4, Kmt2b, Lamb1, Ldha, Ldhal1, Lgals1, Lgals3bp,
Lhfpl6, LOC100125365, LOC100910973, LOC685548, LOC690109, Ltbp4, Luc7l2, Mavs, Mdh1, Memo1, Mfn2, Mgp, Micos10, Miga2, Mlip, Mmp15, Mpc1, Mrfap1, Mrpl16, Mrpl28, Mrpl41, Mrps16, Mrps35, Mrps9, Msh2,
Msrb1, Mtmr6, Mtx2, Myadm, Myh11, Myl3, Nap1l4, Ndufb10, Ndufb5, Ndufb8, Ndufs6, Ndufv2, Nek9, Nexn, Nfe2l2, Ngdn, Nid2, Nit2, Nme2, Nptn, Nptxr, Nr0b2, Nrep, Ntmt1, Nudt4,
Ola1, Ostf1, Otud4, Pacsin2, Pcolce, Pcsk6, Pdk1, Pdlim3, Pdrg1, Pgam1, Pgk1, Pgm2, Pgp, Pitpnb, Pkdcc, Pla2g5, Plat, Plcg1, Plpp3, Pls3, Pmp22, Pnrc1, Polr2f, Postn, Ppfibp1,
Ppif, Prph, Psmb3, Psme1, Tep1, Rab11a, Rab11fip5, Ran, Rbis, Rbm39, Rfx7, Rhoa, Rhoc, Rhot1, Rpl10, Rpl12, Rpl6, Rps15, Rps6, Rpsa, Rsad2, Rtn2, Rufy1, S100a4, Scp2,
Sdcbp, Sec31a, Selenof, Selenop, Selenow, Sh3bgr, Slc12a7, Slc35f5, Slc38a2, Slc4a3, Sln, Smad5, Smpd1, Sod2, Sorbs1, Sparc, Sparcl1, Spink8, Ss18, St3gal5, Stn1, Sts, Sugp2, Sulf2, Swi5,
Tagln, Tagln2, Tcea3, Tcp1, Tfrc, Timm10, Timm13, Tle5, Tmem14c, Tmem38a, Tmem41a, Tmpo, Tnni3, Tpm1, Tpm2, Tppp3, Trak1, Trex1, Trim35, Tspan12, Tspan3, Tuba1b, Tubb5, Uba2, Ubr5,
Ucp2, Unc5a, Uqcrc2, Urod, Usp28, Vegfa, Vim, Wsb2, Yaf2, Ywhah, Zeb1, Zfand6, Zfp36l1
